fluocinolone acetonide homo sapiens gpl6480 gse16643 chdir
Homo sapiens, Enrichr library Drug Perturbations from GEO 2014

Study: GSE16643
Set type: genes differentially expressed after treatment with a drug or compound
Resource: http://www.ncbi.nlm.nih.gov/geo/

Up-regulated or higher (100):
- CCNI (cyclin I)
- RNF112 (ring finger protein 112)
- HSP90AA1 (heat shock protein 90 alpha family class A member 1)
- TUBB3 (tubulin beta 3 class III)
- CEMIP (cell migration inducing hyaluronidase 1)
- LMNA (lamin A/C)
- UBOX5 (U-box domain containing 5)
- ADIRF (adipogenesis regulatory factor)
- TSPAN3 (tetraspanin 3)
- GREM2 (gremlin 2, DAN family BMP antagonist)
- SPARC (secreted protein acidic and cysteine rich)
- GPR153 (G protein-coupled receptor 153)
- LOC100288142
- KMT2C (lysine methyltransferase 2C)
- IFITM5 (interferon induced transmembrane protein 5)
- IGFBP5 (insulin like growth factor binding protein 5)
- STMN3 (stathmin 3)
- CCDC80 (coiled-coil domain containing 80)
- UBB (ubiquitin B)
- LINC00304 (long independently transcribed non-coding RNA 304)
- AP3D1 (adaptor related protein complex 3 subunit delta 1)
- TAX1BP1 (Tax1 binding protein 1)
- RPL23 (ribosomal protein L23)
- ASPN (asporin)
- TSPAN10 (tetraspanin 10)
- FUT6 (fucosyltransferase 6)
- IER3 (immediate early response 3)
- PLAT (plasminogen activator, tissue type)
- NIBAN2 (niban apoptosis regulator 2)
- NBPF11 (NBPF member 11)
- C19orf73 (chromosome 19 open reading frame 73)
- RPS15A (ribosomal protein S15a)
- RPS25 (ribosomal protein S25)
- TUBA1B (tubulin alpha 1b)
- DUX4 (double homeobox 4)
- TMEM175 (transmembrane protein 175)
- NPEPPS (aminopeptidase puromycin sensitive)
- SMARCC2 (SWI/SNF related BAF chromatin remodeling complex subunit C2)
- KRT18 (keratin 18)
- MGC10814
- PALLD (palladin, cytoskeletal associated protein)
- YWHAB (tyrosine 3-monooxygenase/tryptophan 5-monooxygenase activation protein beta)
- HSPA1A (heat shock protein family A (Hsp70) member 1A)
- TUBA4A (tubulin alpha 4a)
- BCAM (basal cell adhesion molecule (Lutheran blood group))
- EIF3A (eukaryotic translation initiation factor 3 subunit A)
- SNORA78 (small nucleolar RNA, H/ACA box 78)
- WIPI2 (WD repeat domain, phosphoinositide interacting 2)
- PTMA (prothymosin alpha)
- TMSB4X (thymosin beta 4 X-linked)
- VIM (vimentin)
- SULF1 (sulfatase 1)
- TPD52L1 (TPD52 like 1)
- EN2 (engrailed homeobox 2)
- MYPOP (Myb related transcription factor, partner of profilin)
- HLA-J (major histocompatibility complex, class I, J (pseudogene))
- AQP1 (aquaporin 1 (Colton blood group))
- KRT18P55 (keratin 18 pseudogene 55)
- LOXL2 (lysyl oxidase like 2)
- RPL3 (ribosomal protein L3)
- CYB5R3 (cytochrome b5 reductase 3)
- CA12 (carbonic anhydrase 12)
- TMEM200A (transmembrane protein 200A)
- NBPF10 (NBPF member 10)
- LCE1D (late cornified envelope 1D)
- PABPC1 (poly(A) binding protein cytoplasmic 1)
- TPSG1 (tryptase gamma 1)
- EID1 (EP300 interacting inhibitor of differentiation 1)
- CEBPA (CCAAT enhancer binding protein alpha)
- MYL12B (myosin light chain 12B)
- RCAN2 (regulator of calcineurin 2)
- PRNP (prion protein (Kanno blood group))
- CYP1B1 (cytochrome P450 family 1 subfamily B member 1)
- THBS2 (thrombospondin 2)
- NBPF3 (NBPF member 3)
- LOC439951
- NFE2L1 (NFE2 like bZIP transcription factor 1)
- PARD6G (par-6 family cell polarity regulator gamma)
- RCOR2 (REST corepressor 2)
- ZNF579 (zinc finger protein 579)
- FHIT (fragile histidine triad diadenosine triphosphatase)
- ARHGAP33 (Rho GTPase activating protein 33)
- HNRNPA1L2 (heterogeneous nuclear ribonucleoprotein A1 like 2)
- IER5 (immediate early response 5)
- TM4SF1 (transmembrane 4 L six family member 1)
- DRD4 (dopamine receptor D4)
- MALAT1 (metastasis associated lung adenocarcinoma transcript 1)
- PLEKHA4 (pleckstrin homology domain containing A4)
- RPS2 (ribosomal protein S2)
- CASKIN1 (CASK interacting protein 1)
- KLK3 (kallikrein related peptidase 3)
- DPYSL3 (dihydropyrimidinase like 3)
- COPRS (coordinator of PRMT5 and differentiation stimulator)
- SYCE1L (synaptonemal complex central element protein 1 like)
- RPL9 (ribosomal protein L9)
- RPL5 (ribosomal protein L5)
- BMP8B (bone morphogenetic protein 8b)
- HLA-C (major histocompatibility complex, class I, C)
- HCN2 (hyperpolarization activated cyclic nucleotide gated potassium and sodium channel 2)
- TUBA1C (tubulin alpha 1c)
